Organism: Homo sapiens
Source: Enrichr library LINCS L1000 Chem Pert Consensus Sigs
Set type: genes differentially expressed after treatment with a drug or compound
Resource: https://maayanlab.cloud/sigcom-lincs/#/Download

Up-regulated or higher (249):
CAP1, AIM2, PLEKHA1, CXCL13, AKR1A1, RETREG1, CD27, CUL4B, SASH1, PRR7, CPM, RUFY3, BIRC5, BEX1, ADH1B, CTSH, PRKCD, MYCBP, LYST, KCNS3, ADGRF5, EFHD1, PYGB, PLXDC1, SCG2,
DLL3, VAT1, CLEC3B, KCNN2, PTPRN2, MS4A1, EPHA3, PCLO, RBM3, PCGF2, GPX1, STAG3, DUT, MS4A3, LMO2, SLC35G2, NFKBIB, GUCY1A1, F2R, NAA15, TLR4, FABP7, BIK, CD79A, RHOB,
CST7, KHDRBS3, COPS7A, CALML5, OLIG2, BAZ1A, SYBU, KRT7, KCNJ16, FAM107A, SLC25A11, RUNX1T1, NAV2, TMEM87A, SERPINA3, MREG, RBPMS, PDZK1IP1, ALCAM, FASN, DIO2, ORMDL2, FZD7, ISG20, KIF3B,
MAB21L1, TIMP3, TIAL1, ALOX5, ZHX2, SLC39A6, JADE1, HHEX, E2F2, PLPPR4, ZBTB16, ASPN, ETNK1, OXTR, ARHGEF6, AKAP12, BHLHE41, DBN1, KRT19, ACADM, WEE1, JAG1, KIAA0753, SCN3A, SUGCT,
FTO, NMB, MAPK13, CHI3L2, CHRDL1, GMFG, CA12, SOBP, PRTN3, GOLGA5, CRK, HEY1, ETV1, NRN1, MGP, NT5E, GEM, HLA-B, SALL1, LIG1, CITED2, EMP1, LRRFIP1, ENTPD1, GIMAP6,
FABP4, OLFM1, MFAP5, CDH6, RBFA, GPX3, UBE2G2, TNFSF10, KCNE4, OXLD1, RPS6KA1, CXCL14, TRIM14, PODXL, PLVAP, ACKR3, IRAK3, TMEM45A, SLC75A1, BBOX1, PIP, HOPX, DFFB, SCGB2A2, PMS1,
SHTN1, APOLD1, RGCC, SPOCK2, RASGRP1, SWAP70, S100A7, FAH, TYRP1, GALNT7, HPGD, EIF4A3, BCCIP, CLDN8, GABRP, CSTA, CCN3, DEPP1, LY6D, ASCL1, GPBP1L1, EREG, HMGA1, DRC9, HOXC10,
ID4, LUM, FAM216A, NTRK2, INSM1, GNG11, FKBP5, SMAD1, CDK2AP1, POSTN, SPARCL1, CCNB1IP1, TCIM, ARHGDIB, RER1, COTL1, TFPI2, FLG, RBX1, TNFAIP6, DHCR24, MSX1, CCN2, SCD, EFHC1,
WSB1, SLC1A1, POU2AF1, MAP7, YWHAE, PNMA2, ADIRF, LAMP3, ATP2A3, ITGBL1, JCHAIN, SHOX2, SLC24A3, NEIL3, AQP3, NCK1, GFRA1, CXADR, MTA1, CYB5A, KLF9, ERGIC2, MAOA, TCL1A, CPS1,
TCEAL9, CRABP2, TSPAN12, PAX5, IFT57, TNFAIP8, MYO6, ST8SIA1, NLGN1, TBC1D31, FKBP1B, NEBL, COL4A3, APMAP, KRT15, TAF10, UCP2, NCF4, CHD9, EHF, DEFB1, PARP2, AHCY, QKI

Down-regulated or lower (245):
CHMP4A G3BP1 EXT1 CKM BID PI4KB ERAP1 MPZL2 AUTS2 GABARAPL1 STT3A FTH1 STUB1 GOLPH3 FOSL2 S100P GCLC HBP1 MATN2 SEMA4C PLA2G2A UBE2B MDFIC CXCL8 GAS6
GCNT3 CYP2C9 AFP FBXO21 S100A12 MAP1LC3B CEP57 CHRNA1 LAMB1 IRF1 ROBO1 DLD SMYD3 RHOBTB1 HEPH STXBP6 HAX1 CEMIP RAP2B SLC48A1 TBX3 CASP1 ABCB6 FGB HSPA5
PPM1B SLC7A11 PLS1 AGR2 OGT CREBBP IL7R DNAJB1 TMPRSS4 GDF3 BCL3 BCAT1 DNAJA1 CES1 COQ8A AMIGO2 REXO2 TGFBR2 APLP2 SRGN HMOX1 ATP10B TSPAN8 FEZ1 GNA11
LGALS1 PLK2 DUSP11 IGLL1 DDIT3 ATP2B1 UBQLN2 NELL2 MKNK1 BAG3 HSPA6 SERPINE2 SELENBP1 SUCLA2 MDK FADS3 CYB5R1 SORL1 SCNM1 TFF1 MUC16 BST2 ATP8A1 ID1 VPS28
CEACAM5 YPEL5 UPP1 RELN IFITM2 LCN2 CFTR ZNF586 ZNF532 ME1 COL5A2 KLF10 MMP9 THSD7A DKK1 CLDN10 PAK1 SOD2 CST1 UFM1 FXYD5 TPM2 APOH ACSM3 TNFRSF10B
ANP32E TMX4 ZNF329 NEFH S100A10 SCPEP1 PLPP2 TNNI2 LDB3 HERC1 DPYD QPCT ARID4B NTS RNF11 ABCG2 TPM3 HEXB TNNC2 PLXNC1 HBD ACAT2 NLRP2 WNT5B TNNT1
FHOD3 PYGM SERINC5 PPBP MLLT3 SEMA3C CASP4 HSPH1 JUNB HSPA9 EMILIN1 PAM SVIL LGR5 MECOM EFR3A MFAP2 MUC5B FGA PRF1 PHLDA2 SMTN IFITM1 CFI BMP4
NDRG1 CHEK1 TTN CEBPB NXN SCML1 ATG3 EPHB3 COLEC12 FGFR3 COL9A3 NR1H2 LXN CALCOCO2 KCTD14 CAST VEGFC DES GPX2 TRIB3 F2RL1 HBB RELB MYL1 NID1
SLC7A5 SLC12A2 NEDD4 TNNI1 ITGB1 HSPA8 GNLY CARD10 PTGER4 TREM1 PAGE4 LPIN1 SHC1 ZNF217 PRPF4 DEPTOR CDH17 ACTN2 PLAU ALAD LAPTM4B PCOLCE CTSB GLO1 SPART
VSNL1 SERPINH1 MPP1 LYZ PHLDA1 S100A9 DAZAP2 S100A8 PRKCA NID2 CKMT2 TSPYL1 MAP4K4 RAB40B SDHD ANPEP MTMR11 SERPINA7 FCGR3B FABP1

Gene list: Glucosamine
